Organism: Mus musculus
Source: LncRNA2Target, expression changes after lncRNA knockdown or overexpression

Genes that go up (106):
- Agt (angiotensinogen)
- Dhx9 (DExH-box helicase 9)
- Tmem252 (transmembrane protein 252)
- Abcb5 (ATP-binding cassette, sub-family B member 5)
- Gm9961 (predicted gene 9961)
- AY074887 (cDNA sequence AY074887)
- 5730488B01Rik (RIKEN cDNA 5730488B01 gene)
- Fabp3-ps1 (fatty acid binding protein 3, muscle and heart, pseudogene 1)
- Gm45405 (predicted gene 45405)
- Shank1 (SH3 and multiple ankyrin repeat domains 1)
- Tas1r2 (taste receptor, type 1, member 2)
- Nol10 (nucleolar protein 10)
- Rnf222 (ring finger protein 222)
- Gm12987 (predicted gene 12987)
- Ctnna3 (catenin alpha 3)
- Rps12-ps24 (ribosomal protein S12, pseudogene 24)
- Pradc1 (protease-associated domain containing 1)
- Gm6567 (predicted gene 6567)
- Gm33682 (predicted gene, 33682)
- Atf4 (activating transcription factor 4)
- Gm5070 (predicted gene 5070)
- Fimp1 (fertilization influencing membrane protein 1)
- Tubb4b-ps1 (tubulin, beta 4B class IVB, pseudogene 1)
- Gm12976 (predicted gene 12976)
- Nars1 (asparaginyl-tRNA synthetase 1)
- Lrat (lecithin-retinol acyltransferase (phosphatidylcholine-retinol-O-acyltransferase))
- Ankrd31 (ankyrin repeat domain 31)
- Cntnap5a (contactin associated protein-like 5A)
- 4930477O15Rik (RIKEN cDNA 4930477O15 gene)
- A230009B12Rik (RIKEN cDNA A230009B12 gene)
- Rpl19-ps12 (ribosomal protein L19, pseudogene 12)
- Gm1043 (predicted gene 1043)
- Gm8079 (predicted gene 8079)
- Cbs (cystathionine beta-synthase)
- BC147527
- F930015N05Rik (RIKEN cDNA F930015N05 gene)
- Gm26520 (predicted gene, 26520)
- Psmb11 (proteasome (prosome, macropain) subunit, beta type, 11)
- Gm10193 (predicted gene 10193)
- 9330162012Rik (cDNA RIKEN 9330162012 gene)
- Gcc1 (golgi coiled coil 1)
- Spink4 (serine peptidase inhibitor, Kazal type 4)
- Usp2 (ubiquitin specific peptidase 2)
- Dmkn (dermokine)
- Gm15558 (predicted gene 15558)
- 2700078F05Rik (RIKEN cDNA 2700078F05 gene)
- Twist2 (twist basic helix-loop-helix transcription factor 2)
- 1700020G03Rik (RIKEN cDNA 1700020G03 gene)
- Slc5a2 (solute carrier family 5 (sodium/glucose cotransporter), member 2)
- Insl5 (insulin-like 5)
- Lrrc24 (leucine rich repeat containing 24)
- Myrip (myosin VIIA and Rab interacting protein)
- Gm11760 (predicted gene 11760)
- 9530026P05Rik (RIKEN cDNA 9530026P05 gene)
- Adcyap1 (adenylate cyclase activating polypeptide 1)
- Pcdha8 (protocadherin alpha 8)
- Htr1a (5-hydroxytryptamine (serotonin) receptor 1A)
- Slc9a3 (solute carrier family 9 (sodium/hydrogen exchanger), member 3)
- Mir669n (microRNA 669n)
- Tafa2 (TAFA chemokine like family member 2)
- Agmat (agmatinase)
- Cytl1 (cytokine-like 1)
- Krt28 (keratin 28)
- E130215H24Rik (RIKEN cDNA E130215H24 gene)
- A030005L19Rik (RIKEN cDNA A030005L19 gene)
- Nap1l5 (nucleosome assembly protein 1-like 5)
- Gm8255 (predicted gene 8255)
- LOC102638047 (sp110 nuclear body protein-like)
- Ccnd3-ps (cyclin D3, pseudogene)
- LOC665755 (PRAME family member 8-like)
- Gm15549 (predicted gene 15549)
- Rasa3 (RAS p21 protein activator 3)
- Mir181d (microRNA 181d)
- Mir692-1 (microRNA 692-1)
- Ppp1r17 (protein phosphatase 1, regulatory subunit 17)
- 1700022H01Rik (RIKEN cDNA 1700022H01 gene)
- Gm8108 (predicted gene 8108)
- Gm5864 (predicted gene 5864)
- Cdhr2 (cadherin-related family member 2)
- Spz1 (spermatogenic leucine zipper 1)
- 1700024B05Rik (RIKEN cDNA 1700024B05 gene)
- Cimip3 (ciliary microtubule inner protein 3)
- Gm3765 (predicted gene 3765)
- Mcoln2 (mucolipin 2)
- Dsc3 (desmocollin 3)
- Gm33489 (predicted gene, 33489)
- Ms4a7 (membrane-spanning 4-domains, subfamily A, member 7)
- Myh4 (myosin, heavy polypeptide 4, skeletal muscle)
- 4930506A18Rik (RIKEN cDNA 4930506A18 gene)
- Eif4e1b (eukaryotic translation initiation factor 4E family member 1B)
- Dhrs3 (dehydrogenase/reductase 3)
- Gm10134 (predicted gene 10134)
- Gm31600 (predicted gene, 31600)
- 6330410L21Rik (RIKEN cDNA 6330410L21 gene)
- Gm37065 (predicted gene, 37065)
- Gm7936 (predicted pseudogene 7936)
- Hprt1 (hypoxanthine phosphoribosyltransferase 1)
- Gm10561 (predicted gene 10561)
- Eef2 (eukaryotic translation elongation factor 2)
- 1190028D05Rik (RIKEN cDNA 1190028D05 gene)
- Nrl (neural retina leucine zipper gene)
- Gm14239 (predicted gene 14239)
- Cyp2d26 (cytochrome P450, family 2, subfamily d, polypeptide 26)
- Gm10705 (predicted gene 10705)
- Rps18-ps1 (ribosomal protein S18, pseudogene 1)
- Tmem126b (transmembrane protein 126B)

Genes that go down (86):
1700028K03Rik, 1700071M16Rik, 4930525G20Rik, 5730420D15Rik, Alkal1, B230119M05Rik, Bnip3l-ps, C130051F05Rik, C530005A16Rik, Camk2a, Cct6b, Cd300lf, Cecr2, Chrna10, Clec14a, Fbh1, Gm10254, Gm10550, Gm11826, Gm11975, Gm12411, Gm12696, Gm13127, Gm13226, Gm13546,
Gm13785, Gm14002, Gm14328, Gm14407, Gm15407, Gm15484, Gm16130, Gm16570, Gm20554, Gm26614, Gm26676, Gm26685, Gm26728, Gm26787, Gm35818, Gm45925, Gm4972, Gm5459, Gm5842, Gm6170, Gm6749, Gm7334, Gpr162, Il1r2, Ins2,
Kl, Lncpint, Lrrc7, Mettl21c, Mettl24, Mir149, Mir3079, Mir483, Mir6960, Mir8091, Mir8116, Oprk1, Or2t29, Otud5, Oxct2a, Phldb3, Pwwp4c, Rbfox1, Rpl5-ps2, Rps10-ps4, Rps12-ps10, Sgo2b, Siglecg, Slc17a8, Slc60a2-ps1,
Slc60a2c, Tas2r143, Tcf21, Tex26, Tlr6, Tmem88, Trappc3l, Ttc36, Tvp23bos, Upk1b, Upk2

Experiment: Pou3f3os experiment 208
